Compound: convolamine
Species: Homo sapiens
Database: DSigDB
Evidence: expression signature from Connectivity Map microarrays

Up in MCF7 cells (5):
- RCC1 (regulator of chromosome condensation 1)
- HIRA (histone cell cycle regulator)
- PIP5K1A (phosphatidylinositol-4-phosphate 5-kinase type 1 alpha)
- BAX (BCL2 associated X, apoptosis regulator)
- AP1S1 (adaptor related protein complex 1 subunit sigma 1)
